THZ-1
Homo sapiens, Enrichr library LINCS L1000 Chem Pert Consensus Sigs

Set type: genes differentially expressed after treatment with a drug or compound
Resource: https://maayanlab.cloud/sigcom-lincs/#/Download

Up-regulated or higher (240):
A2M, ABCA8, ABCB1, ABHD17A, ADD3, ADH1B, AEBP1, AGPAT1, AK4, AKAP12, AKT3, ALB, ALDH1A1, ANGPTL2, ANXA1, AOC3, AOX1, APOB, APOBEC3G, APOM, ARC, ARRB2, ARTN, ASCL1, ASPN,
ATF3, AZGP1, BCHE, BEX1, BPI, BRD2, BTBD2, BTG2, C1R, C1S, C3, C7, CASP10, CCL20, CCN1, CCNA1, CCND2, CD302, CD44, CD48, CDC20, CEACAM8, CES1, CHP1, CHRDL1,
CILP, CLC, CLDN7, CLEC11A, CLEC2B, CLEC3B, COL6A2, COPS7A, CPM, CRHBP, CSTA, CTSK, CTSV, CXCL12, CXCL8, CYBA, CYP27B1, DBI, DCN, DEFA4, DGKZ, DHRS2, DIO1, DLX5, DNAJA3,
DPYSL3, DSP, DUSP5, ECM2, EGR1, EGR3, EIF5A, ELOVL5, ENPEP, ENTPD3, EPHX1, F3, FABP4, FAM3C, FASN, FBLN1, FN1, FOS, FOSB, FST, FXYD3, G0S2, GADD45A, GADD45B, GC,
GGH, GLDC, GNAS, GPNMB, GPX3, GRIA2, GSTA1, HDAC9, HOPX, HS3ST2, HSD17B2, HSPA2, ID1, IGFBP3, IGFBP5, INHBA, IPO13, IRF6, KCNJ16, KCNS3, KDELR1, KDM5D, KDSR, KHK, KLC2,
KLF2, KLHL3, KLK5, KRT19, KRT23, KRT5, KRT6A, KRT6B, KRT8, LDB2, LEFTY1, LHFPL6, LMO4, LSR, LYN, MDFIC, MFAP5, MFGE8, MICAL2, MMP9, MSRA, MUC1, MXRA7, MYBL1, MYC,
NDRG2, NELL2, NHERF1, NPR3, NPY1R, NR1H2, NR4A1, NRGN, NRN1, NTS, NUCB1, ORM1, OVGP1, PAH, PARM1, PCK1, PCOLCE2, PDE1A, PDE8B, PDGFRA, PERP, PHACTR1, PLK1, PLN, PLS3,
PMAIP1, PPARG, PRG2, PRKAR2B, PRMT2, PROM1, PTCH1, PTGER3, PTPRD, RAB25, RALYL, RBMS1, RBP4, RGS5, RPS4Y1, S100A8, S100A9, SAT1, SCD, SCG3, SCN3A, SCPEP1, SERPINA1, SERPINA3, SERPINA5,
SERPINB2, SERPINE2, SERPINF1, SERPING1, SFRP1, SFRP4, SLPI, SMTN, SMYD3, SORBS1, SORBS2, SORBS3, SPARC, SPARCL1, SPINK1, STK26, SYNE2, TAGLN, TCIRG1, TGFA, TGFB1, THBS2, TIMP3, TMT1A, TNFAIP3,
TPSAB1, TRAPPC6A, TRHDE, TRIB2, TSPAN7, UBE2S, VAMP2, VAV3, VNN1, VTCN1, WEE1, XYLT1, YBX1, YKT6, ZFP36L2

Down-regulated or lower (246):
HSPB8, TFF1, DLG5, INTS12, PNP, DNAJA1, PAAF1, ALOX5, PBX3, ANOS1, BCAS1, LSM5, PPFIBP2, CLCN4, BCAR3, MIOS, RAE1, GRSF1, TIMM17A, PUDP, TFAP2C, LGR4, PTGES, SMAD1, MYL2,
TIA1, BHLHE41, USP7, PGF, RAPGEF2, PUF60, MRPL20, INHBB, NT5C2, NXN, SLC12A2, MYOT, BIRC2, RGS3, MAEA, SLC25A37, SLC16A6, ZNF185, CSRP3, F2RL1, EPHA2, FNBP1L, NECTIN3, NREP, MID1,
TCIM, CEMIP, CARD10, SELENBP1, CHMP7, TBL2, MYL1, GAREM1, B4GAT1, TEAD1, ZBED5, CYP3A5, OSBPL2, MUC5B, KAZN, TPM3, ENO3, MYH3, SNCG, ZBTB11, CNPY3, EAPP, SMPX, GSTT1, SLC7A11,
WASHC4, MED6, P3H4, KDM6A, GABRE, LYZ, CPT1A, COL5A1, MMP3, SPOCK2, KBTBD11, DLK1, ABCC4, ASTN2, WDFY3, ZFAND6, BRD8, ODAM, PPP3CA, RBM38, WNT5A, OXTR, PUM1, MB, SLC1A1,
MLF1, PCGF3, CHRNA1, PSMD5, PLEKHM1, PDLIM4, ACTA1, TMX4, RIN2, MVP, EPHB2, SMAD6, VASH2, KIAA0232, MYOZ2, CD40, SEMA6A, AOPEP, TOR1B, SOX9, MET, COMMD3, MYL6B, SHB, FCER2,
HSD17B7, BST2, DES, AK1, TNNC2, NEFH, GDI2, TRAPPC3, SLC2A1, EFNB2, NEBL, CA2, SLC17A6, AUTS2, FA2H, LIMCH1, NMI, GMPR, TNNC1, TBL1X, CCL17, CKM, MMP1, ARL4A, ACBD3,
HSPA4L, LRRN3, CRNKL1, SMARCD3, TGFB2, TIPARP, KLK6, DNM1L, SH2D4A, NFATC3, TUBB2B, TTN, SERTAD2, XPO7, PRDX2, TNFRSF10B, CASP7, PIGC, TDG, SLC22A4, REST, IGF2BP2, TIMM17B, ZC2HC1A, NR4A2,
APEX1, CHSY1, TNNI2, YTHDF1, MYBPC1, GNE, FRYL, SSBP2, TERF2IP, ATP8B1, OXA1L, PAPSS2, ACAA2, ABCG1, MNDA, PSMB8, SIX1, SRGN, TMPRSS3, PCGF2, PIK3R4, ABCC3, HSPH1, BLCAP, NAA15,
SNX7, CASP2, HSPA8, TMPRSS4, DMBT1, NNMT, ZBTB35, LAMB3, KCNN4, PKIA, HAT1, RYR1, IFRD2, CDH17, RBM23, SYNRG, SNAPC1, SYNJ2, AGPAT5, PDLIM5, MMP10, PPP1R3C, POPDC3, RBBP4, PIK3C2B,
SLN, RABGAP1, ACTC1, ZHX2, ARNT2, TNNT1, MRFAP1L1, RALGAPA1, IFNGR2, GOLM1, UBE2E3, ZMYM2, PRR16, KLHL41, TNNI1, PRPF4, RHOF, MTUS1, SLC2A5, NKX3-1, MAMLD1
